Organism: Homo sapiens
Source: Enrichr library LINCS L1000 Chem Pert
Set type: genes differentially expressed after treatment with a drug or compound
Resource: https://clue.io/

Up-regulated or higher (69):
- ABCC3 (ATP binding cassette subfamily C member 3)
- AGPAT1 (1-acylglycerol-3-phosphate O-acyltransferase 1)
- AKR1C2 (aldo-keto reductase family 1 member C2)
- AMPH (amphiphysin)
- ANK1 (ankyrin 1)
- ANKRA2 (ankyrin repeat family A member 2)
- APOOL (apolipoprotein O like)
- ATP2B2 (ATPase plasma membrane Ca2+ transporting 2)
- ATP2C1 (ATPase secretory pathway Ca2+ transporting 1)
- BCL6 (BCL6 transcription repressor)
- BSPRY (B-box and SPRY domain containing)
- C5 (complement C5)
- CAPZB (capping actin protein of muscle Z-line subunit beta)
- CARD8 (caspase recruitment domain family member 8)
- CCDC25 (coiled-coil domain containing 25)
- CD40 (CD40 molecule)
- CDHR1 (cadherin related family member 1)
- CHST5 (carbohydrate sulfotransferase 5)
- CMAHP (cytidine monophospho-N-acetylneuraminic acid hydroxylase, pseudogene)
- CNGB3 (cyclic nucleotide gated channel subunit beta 3)
- CORO1A (coronin 1A)
- CTBP2 (C-terminal binding protein 2)
- DENND2D (DENN domain containing 2D)
- DHX9 (DExH-box helicase 9)
- DICER1 (dicer 1, ribonuclease III)
- DIMT1 (DIM1 rRNA methyltransferase and ribosome maturation factor)
- DNAH9 (dynein axonemal heavy chain 9)
- ENTPD4 (ectonucleoside triphosphate diphosphohydrolase 4)
- ERLIN1 (ER lipid raft associated 1)
- FBXO11 (F-box protein 11)
- GDI2 (GDP dissociation inhibitor 2)
- HSP90B1 (heat shock protein 90 beta family member 1)
- HSPH1 (heat shock protein family H (Hsp110) member 1)
- IDH2 (isocitrate dehydrogenase (NADP(+)) 2)
- IGF2R (insulin like growth factor 2 receptor)
- IGHM (immunoglobulin heavy constant mu)
- IKBKB (inhibitor of nuclear factor kappa B kinase subunit beta)
- INF2 (inverted formin 2)
- ING1 (inhibitor of growth family member 1)
- KCTD5 (potassium channel tetramerization domain containing 5)
- LHX1 (LIM homeobox 1)
- LIMCH1 (LIM and calponin homology domains 1)
- LOXL1 (lysyl oxidase like 1)
- MELK (maternal embryonic leucine zipper kinase)
- MLLT11 (MLLT11 transcription factor 7 cofactor)
- MNAT1 (MNAT1 component of CDK activating kinase)
- NPHP4 (nephrocystin 4)
- NPY (neuropeptide Y)
- NR0B1 (nuclear receptor subfamily 0 group B member 1)
- NREP (neuronal regeneration related protein)
- OR2J3 (olfactory receptor family 2 subfamily J member 3)
- PEA15 (proliferation and apoptosis adaptor protein 15)
- PGGHG (protein-glucosylgalactosylhydroxylysine glucosidase)
- PHGDH (phosphoglycerate dehydrogenase)
- PLXDC1 (plexin domain containing 1)
- RFPL2 (ret finger protein like 2)
- RFX1 (regulatory factor X1)
- RITA1 (RBPJ interacting and tubulin associated 1)
- RNH1 (ribonuclease/angiogenin inhibitor 1)
- RPL31 (ribosomal protein L31)
- SIGLEC8 (sialic acid binding Ig like lectin 8)
- SLC29A1 (solute carrier family 29 member 1 (Augustine blood group))
- SMARCD2 (SWI/SNF related BAF chromatin remodeling complex subunit D2)
- SPICE1 (spindle and centriole associated protein 1)
- SPPL2B (signal peptide peptidase like 2B)
- STIMATE (STIM activating enhancer)
- TRMO (tRNA methyltransferase O)
- ZNF586 (zinc finger protein 586)
- ZNF91 (zinc finger protein 91)

Down-regulated or lower (36):
ADD3, ANKRD34C, ATP5MJ, CARMIL1, CELSR3, CLEC7A, CSTF1, DKFZP434A062, DNAH3, DNPH1, DPY19L2P2, EIF5A, HUS1, IFT81, IPO7, ITIH4, KNOP1, MIF, NALF2, NOLC1, NRAS, PRDM5, PRKCI, PROS1, PSMG1,
RGS10, RNMT, SESN1, SUB1, TANC2, TCF12, TES, TMEM230, UGGT1, ZKSCAN4, ZNF148

Gene set: CPC014 A549 6H-BRD-K07061353-10.0
